Set: BRD-K81814927_-666_A375_6.0_h_10.0_um
Species: Homo sapiens
Database: Harmonizome dataset LINCS L1000 CMAP Signatures of Differentially Expressed Genes for Small Molecules
Set type: small molecule perturbation
Association: gene-small molecule associations by differential expression of gene following small molecule perturbation
Measurement: gene expression by L1000 assay

Increased expression (91):
- 1060P11.3
- ADA2 (adenosine deaminase 2)
- ADGRF5 (adhesion G protein-coupled receptor F5)
- ADIRF (adipogenesis regulatory factor)
- AEBP1 (AE binding protein 1)
- ALDH5A1 (aldehyde dehydrogenase 5 family member A1)
- ANXA4 (annexin A4)
- ANXA9 (annexin A9)
- ATF3 (activating transcription factor 3)
- BTG2 (BTG anti-proliferation factor 2)
- CCND2 (cyclin D2)
- CD52 (CD52 molecule)
- CES1 (carboxylesterase 1)
- CFD (complement factor D)
- CILP (cartilage intermediate layer protein)
- COBLL1 (cordon-bleu WH2 repeat protein like 1)
- COL11A1 (collagen type XI alpha 1 chain)
- COL1A2 (collagen type I alpha 2 chain)
- COL4A5 (collagen type IV alpha 5 chain)
- CPE (carboxypeptidase E)
- CPM (carboxypeptidase M)
- CTSK (cathepsin K)
- CXCR4 (C-X-C motif chemokine receptor 4)
- CYP4B1 (cytochrome P450 family 4 subfamily B member 1)
- DCN (decorin)
- DKK3 (dickkopf Wnt signaling pathway inhibitor 3)
- EFHD1 (EF-hand domain family member D1)
- EGFL6 (EGF like domain multiple 6)
- EGR1 (early growth response 1)
- EIF5A (eukaryotic translation initiation factor 5A)
- ENC1 (ectodermal-neural cortex 1)
- EPAS1 (endothelial PAS domain protein 1)
- ESRP1 (epithelial splicing regulatory protein 1)
- EXPH5 (exophilin 5)
- F11R (F11 receptor)
- FEZ1 (fasciculation and elongation protein zeta 1)
- FGFR3 (fibroblast growth factor receptor 3)
- FILIP1L (filamin A interacting protein 1 like)
- FRY (FRY microtubule binding protein)
- GLT8D2 (glycosyltransferase 8 domain containing 2)
- GUCY1A1 (guanylate cyclase 1 soluble subunit alpha 1)
- HSD17B6 (hydroxysteroid 17-beta dehydrogenase 6)
- HSP90B1 (heat shock protein 90 beta family member 1)
- ID4 (inhibitor of DNA binding 4)
- IRF6 (interferon regulatory factor 6)
- KCNJ2 (potassium inwardly rectifying channel subfamily J member 2)
- LGALS3 (galectin 3)
- LPAR6 (lysophosphatidic acid receptor 6)
- MAN1A1 (mannosidase alpha class 1A member 1)
- MAOB (monoamine oxidase B)
- MDFIC (MyoD family inhibitor domain containing)
- MEF2C (myocyte enhancer factor 2C)
- MPZL2 (myelin protein zero like 2)
- OLFM4 (olfactomedin 4)
- PBX3 (PBX homeobox 3)
- PCK1 (phosphoenolpyruvate carboxykinase 1)
- PECAM1 (platelet and endothelial cell adhesion molecule 1)
- PI4KA (phosphatidylinositol 4-kinase alpha)
- PON3 (paraoxonase 3)
- PRKCI (protein kinase C iota)
- PRSS16 (serine protease 16)
- RAPGEF5 (Rap guanine nucleotide exchange factor 5)
- RARRES2 (retinoic acid receptor responder 2)
- RCAN2 (regulator of calcineurin 2)
- RCBTB2 (RCC1 and BTB domain containing protein 2)
- RGCC (regulator of cell cycle)
- RGS16 (regulator of G protein signaling 16)
- RGS5 (regulator of G protein signaling 5)
- S100A8 (S100 calcium binding protein A8)
- S100A9 (S100 calcium binding protein A9)
- SCNN1A (sodium channel epithelial 1 subunit alpha)
- SEMA3C (semaphorin 3C)
- SEPTIN2 (septin 2)
- SERPINA1 (serpin family A member 1)
- SERPINF1 (serpin family F member 1)
- SH3BGRL (SH3 domain binding glutamate rich protein like)
- SHTN1 (shootin 1)
- SOX17 (SRY-box transcription factor 17)
- SPTSSA (serine palmitoyltransferase small subunit A)
- STS (steroid sulfatase)
- SULF1 (sulfatase 1)
- THBS2 (thrombospondin 2)
- THY1 (Thy-1 cell surface antigen)
- TMEM35A (transmembrane protein 35A)
- TMSB15A (thymosin beta 15A)
- UGP2 (UDP-glucose pyrophosphorylase 2)
- VNN1 (vanin 1)
- VTCN1 (V-set domain containing T cell activation inhibitor 1)
- WFDC1 (WAP four-disulfide core domain 1)
- WLS (Wnt ligand secretion mediator)
- ZNF117 (zinc finger protein 117)

Decreased expression (83):
- HSPA8 (heat shock protein family A (Hsp70) member 8)
- RPS27L (ribosomal protein S27 like)
- JPT1 (Jupiter microtubule associated homolog 1)
- PSMB8 (proteasome 20S subunit beta 8)
- RPL37A (ribosomal protein L37a)
- CCNF (cyclin F)
- DUSP4 (dual specificity phosphatase 4)
- JADE1 (jade family PHD finger 1)
- TIPARP (TCDD inducible poly(ADP-ribose) polymerase)
- RUNX3 (RUNX family transcription factor 3)
- RPS11 (ribosomal protein S11)
- GPRC5A (G protein-coupled receptor class C group 5 member A)
- FABP5 (fatty acid binding protein 5)
- CYTL1 (cytokine like 1)
- JMJD6 (jumonji domain containing 6, arginine demethylase and lysine hydroxylase)
- SUV39H1 (SUV39H1 histone lysine methyltransferase)
- NUP62 (nucleoporin 62)
- TIMM9 (translocase of inner mitochondrial membrane 9)
- ARHGEF2 (Rho/Rac guanine nucleotide exchange factor 2)
- CDC25A (cell division cycle 25A)
- DDIT4 (DNA damage inducible transcript 4)
- TNPO1 (transportin 1)
- MIA (MIA SH3 domain containing)
- CTTN (cortactin)
- CRK (CRK proto-oncogene, adaptor protein)
- SERPINB5 (serpin family B member 5)
- RPL27A (ribosomal protein L27a)
- CHPT1 (choline phosphotransferase 1)
- HSPA1A (heat shock protein family A (Hsp70) member 1A)
- EXOSC4 (exosome component 4)
- CEMIP2 (cell migration inducing hyaluronidase 2)
- DNAJB1 (DnaJ heat shock protein family (Hsp40) member B1)
- TRAPPC3 (trafficking protein particle complex subunit 3)
- HOXC6 (homeobox C6)
- ADGRE5 (adhesion G protein-coupled receptor E5)
- PFKP (phosphofructokinase, platelet)
- RBM34 (RNA binding motif protein 34)
- RPP25 (ribonuclease P/MRP subunit p25)
- IGFBP4 (insulin like growth factor binding protein 4)
- ALDH1A3 (aldehyde dehydrogenase 1 family member A3)
- DKK1 (dickkopf Wnt signaling pathway inhibitor 1)
- TXNDC9 (thioredoxin domain containing 9)
- SNAPC1 (small nuclear RNA activating complex polypeptide 1)
- CD59 (CD59 molecule (CD59 blood group))
- CHST11 (carbohydrate sulfotransferase 11)
- SLC35F2 (solute carrier family 35 member F2)
- GRWD1 (glutamate rich WD repeat containing 1)
- TXLNA (taxilin alpha)
- RPL36AL (ribosomal protein L36a like)
- DYNLL1 (dynein light chain LC8-type 1)
- EIF1AY (eukaryotic translation initiation factor 1A Y-linked)
- PPIF (peptidylprolyl isomerase F)
- IL1R2 (interleukin 1 receptor type 2)
- AURKA (aurora kinase A)
- RBM14 (RNA binding motif protein 14)
- MUC5B (mucin 5B, oligomeric mucus/gel-forming)
- TM4SF1 (transmembrane 4 L six family member 1)
- TLE1 (TLE family member 1, transcriptional corepressor)
- KRT10 (keratin 10)
- MARCKSL1 (MARCKS like 1)
- CXCL1 (C-X-C motif chemokine ligand 1)
- CDC42EP4 (CDC42 effector protein 4)
- ARFIP2 (ARF interacting protein 2)
- SRGN (serglycin)
- SLC20A1 (solute carrier family 20 member 1)
- TIMM13 (translocase of inner mitochondrial membrane 13)
- RPL36 (ribosomal protein L36)
- S100A2 (S100 calcium binding protein A2)
- RPS26 (ribosomal protein S26)
- SLIRP (SRA stem-loop interacting RNA binding protein)
- UBE2S (ubiquitin conjugating enzyme E2 S)
- RCN1 (reticulocalbin 1)
- SQSTM1 (sequestosome 1)
- MCL1 (MCL1 apoptosis regulator, BCL2 family member)
- CDH2 (cadherin 2)
- TCN1 (transcobalamin 1)
- NET1 (neuroepithelial cell transforming 1)
- CCNA2 (cyclin A2)
- BASP1 (brain abundant membrane attached signal protein 1)
- CEACAM5 (CEA cell adhesion molecule 5)
- FOSL1 (FOS like 1, AP-1 transcription factor subunit)
- CDCA4 (cell division cycle associated 4)
- RRS1 (regulator of ribosome synthesis 1)
